# Yersinia enterocolitica_mouse_bone marrow-derived macrophages_GDS1465_microbe:33

Organism: Mus musculus
Source: Enrichr library Microbe Perturbations from GEO
Set type: genes differentially expressed after infection
Resource: http://www.ncbi.nlm.nih.gov/geo/

Up-regulated or higher (293):
1200015M12Rik, 1200016E24RIK, 2310033P09Rik, C9orf72, 3930401B19Rik, A630072M18Rik, Abracl, Acod1, ADSS, AI504432, Anxa1, Anxa7, Apoa4, Arf4, Arid5a, Arl4c, Atf3, Atoh8, Atrip, B3gnt2, Bach1, Basp1, Batf2, BC094435, Bcl2a1d,
Bhlhe40, Btg1, C5ar1, C78513, Casp4, Cav1, Ccl12, Ccl2, Ccl3, Ccl4, Ccl5, Ccl7, Ccl9, Ccnl1, Ccrl2, Cd14, Cd180, Cd274, Cd40, Cd44, Cd83, Cd86, Cdkn1a, Cflar, Ch25h,
Cish, Cited2, Clec4d, Clec4e, Clic4, Cln5, Cmpk2, Cox8c, Cpeb2, Cpeb4, Cxcl1, Cxcl10, Cxcl11, Cxcl2, Cxcl9, Cybb, Macir, Daxx, Dnajb4, Dsn1, Dusp1, Dusp16, Dusp2, E430024C06RIK, Edar,
Egr1, Ehd1, Eif4e, Ell2, Erdr1x, Errfi1, Ets2, Etv3, Evi2a, Ezr, Fbxw11, Fem1b, Fndc3a, Frmd6, Gadd45b, Gbp2, Gbp3, Gbp7, Gdf15, Gem, Glipr1, Gm13363, Gm20559, Gm9706, Gna13,
Gykl1, H3f3b, Hcar2, Helz2, Hilpda, Hk2, Hoxa7, Hsp90aa1, Hspa5, Id2, Ifi203, Ifi205, Ifi47, Ifih1, Ifit1, Ifit2, Ifit3, Ifitm3, Ifnb1, Ifrd1, Igsf6, Igtp, Iigp1, Il10, Il12b,
Il15, Il17ra, Il1a, Il1b, Il1rn, Il6, Irf1, Irgm1, Irgm2, Isg15, Isg20, Itga5, Itih1, Itpkb, Itprid2, Jak2, Jdp2, Jmjd1c, Junb, Kcna3, Kctd12, Klf6, Klf7, Kpna3, Krt20,
Lcp2, Lilrb4a, LOC100505088, Maff, Mafk, Magea7-ps, Map3k8, Map4k3, Mapk6, Mapkapk2, Marchf5, Marcksl1, Mdm2, Metrnl, Mir155, Mki67, Mmp12, Mmp13, Ifi211, Mndal, Mx1, Mx2, Myom2, Nampt, Ncapg2,
Nfil3, Nfkb1, Nfkbia, Nfkbib, Nfkbiz, Ngp, Nlrp3, Noct, Nt5c3, Oas1a, Oasl1, Oasl2, Odc1, Olr1, Oser1, Osgin2, Parp14, Parp9, Pcna, Pde1b, Peli1, Phlda1, Pi4k2a, Pik3ap1, Pim1,
Plagl1, Plaur, Plek, Plekho2, Plin2, Plk2, Pmp22, Pnp, Pnp2, Pnpla3, Ppp1r15a, Ppp1r15b, Ptgs2, Ptprc, Ifi209, Rab12, Rab8b, Rab9, Rabgef1, Ralgds, Rap1b, Rap2b, Rars1, Rbm7, Rcan1,
Rel, Rgl1, Rgs1, Rin2, Ripk4, Rnd3, Rraga, Rsad2, Rtp4, Sap30, Sav1, Sbds, Sdc4, Sdcbp, Serpine1, Sgk1, Sgms1, Skil, Slamf7, Slc11a2, Slc15a3, Slc23a2, Slc25a37, Slc38a1, Slc38a2,
Slc3a2, Slc7a11, Slfn2, Slfn8, Smim3, Smox, Socs1, Socs3, Sod2, Spp1, Spred1, Sqstm1, Srgn, Stk40, Swap70, Tgtp1, Tiparp, Tnf, Tnfaip2, Tnfaip3, Tnfrsf12a, Tnfrsf1b, Tnfsf9, Top1, Traf1,
Trafd1, Trim25, Trim30a, Ttc39c, Tuba1c, Tubb6, Txnrd1, Ube2f, Ugcg, Usp18, Vim, Zc3h12a, Zc3h12c, Zfand5, Zfp36, Zfp703, Znfx1, Zup1

Down-regulated or lower (307):
Mat2b, Cpsf1, Sesn1, 2510009E07Rik, Rabac1, Saraf, Rsrp1, Pdia3, Fos, Rps6-ps4, Itm2c, Ldlrap1, Ei24, Sec61g, Myl6, Mcfd2, Fcgr3, Ms4a6c, Stab1, Ifngr1, Gusb, LOC100503055, Tmem37, Eif3f, Enc1,
Cx3cr1, Arrb2, Rgl2, Gpr65, Utp3, Gclm, Mylip, AF251705, Rps15, Cttnbp2nl, Rnf181, Ppp1r18, Prkcd, Pla2g15, Snx17, Rpl8, Il10rb, Tsc22d4, Ndufb8, Syngr2, Atp5pd, Rpl36al, Rgs10, Cdk9, Kxd1,
Grb2, Cebpa, Fau, Ap1b1, Ptpn18, Gnb2, Sephs2, Camk1, Ifngr2, Gnai2, Clic1, Rpl10a, Csf1r, Ly6a, Neat1, Icosl, Ifnar2, Paip2, Cggbp1, Pebp1, Cxcl16, Vamp8, Nek9, Taldo1, Rpl19,
Cenpa, Pld4, Csnk2b, Ypel3, Ly86, H2ac23, Ncf4, Rgs2, Id3, Ywhab, Ctsc, Hnrnpa2b1, Limd2, Srsf9, Csf2rb2, Pdgfa, Tgfbi, Itga6, Spata13, Msrb1, Vps28, GM19558, BC017643, Lyl1, Eif3k,
Atp5mf, Rplp2, Gas6, Rps10, Ubb-ps, Eif4a2, Sdhb, Ywhah, Vsir, Plxnb2, Arpc4, Nedd8, Emp3, Mgat4b, Itgb5, Tspan14, C1qb, Cxcr4, Arhgap45, Fads1, Gm10269, Ufc1, Rpl17-ps10, Ski, Rsph3b,
Rpn1, Xylt2, Rab5if, Atp13a2, Ndufb4, Sp3, Tma7, Trp53inp2, Mif4gd, Ap2s1, LOC100504949, Sirpa, Ctsh, Ifnar1, Slc61a1, Map7d1, Tyrobp, Atp5f1d, Extl3, Pcyox1, Chmp1a, Ndufa3, Ndufs8, Cst3, Tpra1,
Hfe, Asah1, Vasp, Txnip, Pitpna, Tkt, Spi1, Myo9b, Gpsm3, Clptm1l, Pisd, Rpl27, Tmem176a, Tent5c, Rab5c, Ms4a6b, Psma2, Snrpe, Tifa, Elane, P2rx4, P2ry6, Slc48a1, Plxnd1, Apobec1,
Zfp362, Ctsd, Bst2, Gm2710, Ndufb7, Pgd, Ndufv3, Mrpl27, Hbp1, Apoe, Gm12508, Cox6a1, Gm10268, Erp29, Hnrnpl, Lamtor1, Bsg, LOC630855, Sh3bp2, Ppp1ca, Lyz2, Rpl7a, Abcc3, Rnaset2a, Rpl22,
Atp5me, Sash3, Coro1b, Blvrb, Ncf1, Plekho1, Iscu, Cd302, Dgkz, Zdhhc7, 1700001G17Rik, Rnf130, Tspan4, Stk38, Rpl18, Eef1g, Smap2, Inpp5d, Prmt2ip, Rhog, Otulinl, Ppp1cc, Rpl10, Tbxas1, Tm9sf2,
Creg1, Rpl28, Ctnnb1, Rragc, Ndufa8, Adcy7, Rps11, Gpx4, Ptpn6, Cox4i1, Cirbp, Rpl36, Naa60, Scarb2, Acp2, Kcnn4, B3gnt8, Rhob, Ptpn1, Gpr84, Cyba, Rpl34, Ctbp1, Cerk, Ifi27l2a,
Rplp1, Pdgfb, Aif1, Elovl1, Sulf2, Rab14, Nfe2l2, Zfp871, Polr2i, Gm16374, Rps16-ps2, Rhoq, Pea15a, Akirin1, Rpl13, Nme2, Ppia, Wtap, Tgfbr1, Ivns1abp, N4bp2l1, S1pr1, Rpl11, Tor4a, Lrp1,
Clta, Ndufa13, Rmnd5b, Ndufb11, Ninj1, Pald1, Rps18-ps6, F13a1, Nrros, Rps27l, Bcl3, Rpl37a, Grk2, Rps12, Gm8225, Tsen34, Zmiz2, Lgals1, Sirt7, Smdt1, Nadk, Cbfb, Dapk1, Rere, AU020206,
Kdelr1, B4galt1, Tmem176b, Hvcn1, Esyt1, Tprg1l, Dynlt1a

Study: GDS1465
